Organism: Homo sapiens
Source: Harmonizome dataset LINCS L1000 CMAP Signatures of Differentially Expressed Genes for Small Molecules
Set type: small molecule perturbation
Association: gene-small molecule associations by differential expression of gene following small molecule perturbation
Measurement: gene expression by L1000 assay

Increased expression (13):
- FIS1 (fission, mitochondrial 1)
- AMIGO2 (adhesion molecule with Ig like domain 2)
- KRT6A (keratin 6A)
- LITAF (lipopolysaccharide induced TNF factor)
- ZNF331 (zinc finger protein 331)
- NXN (nucleoredoxin)
- H2AZ2 (H2A.Z variant histone 2)
- AKR1B10 (aldo-keto reductase family 1 member B10)
- KDM5D (lysine demethylase 5D)
- SERPINF1 (serpin family F member 1)
- TNFSF10 (TNF superfamily member 10)
- RGS2 (regulator of G protein signaling 2)
- DDX3Y (DEAD-box helicase 3 Y-linked)

Decreased expression (18):
BEX1, PODXL, CYFIP2, MAP4K4, MAF, TSPYL5, MARCKS, PCOLCE2, CBFB, ADD3, HS2ST1, MGAM, HEY1, PSPH, KHDRBS3, SLC39A8, 1060P11.3, NTRK2

Gene list: BRD-A82329351_-666_MCF7_6.0_h_10.0_um
